Set: pioglitazone-7083
Species: Homo sapiens
Database: Harmonizome dataset CMAP Signatures of Differentially Expressed Genes for Small Molecules
Set type: small molecule perturbation
Association: gene-small molecule associations by differential expression of gene following small molecule perturbation
Measurement: gene expression by microarray

Increased expression (99):
ADGRE5 ALMS1 ARFRP1 ATP6V0E1 BMP7 BRAP C21orf91 CABIN1 CACNA1H CCNE1 CFAP410 COPA CRAT CTBS CTSF CUL7 CYP1A1 CYP26A1 DLX2 DND1 DRC8 EFNB3 ELF4 FAM184A FCMR
FGFR1 FLT4 GABPB1-IT1 GLIPR1 GP2 GPER1 GPR107 GPR137 GRK3 GYG2 HIGD2A HK2 HYAL2 ICAM1 INF2 INPP5K IRF5 KAZALD1 KCNJ3 KREMEN2 LMF2 LOC399491 MAB21L4 MAGI1 MAGOH2P
MAPK11 MED28 MMP9 MYOF NALF2 NECAB3 OASL PATJ PCGF2 PDCD2 PDPK1 PIM2 PLEKHM1 PPFIA3 PPP2R5C PRDX2 PTK6 PTTG3P QTMAN RABGAP1 RANGRF RBM10 RECQL5 RGS10 RHBDD3
RPL23AP32 RPLP2 RPS6KA2 SHANK2 SIVA1 SKP2 SMARCD1 SMURF1 SOWAHC SPSB1 SPTAN1 STARD13 STAT5B SUPT20H TBCD TRPC4AP TSPAN9 UPP1 WDTC1 WRAP53 WSB1 ZC3H3 ZER1 ZFR

Decreased expression (98):
UBE2M SH3BGRL3 PGD LIG4 BSG MYH9 TRAPPC14 IKZF5 DAPP1 TBL1XR1 HOXC8 OGDH C1orf56 ZMAT5 NRSN2 COPS7B KDELR1 DDA1 TRPM4 ALDH18A1 PRICKLE3 GNL3LP1 SERTAD3 WDR91 RNF146
ZNF665 ZNF253 RAB23 TNFRSF12A PSENEN DNAJB2 PCDHB3 OR7E47P TMEM230 NR1H3 TESC TRABD NMD3 DGKE SLC20A2 CYBA CWC25 RNASEL MLLT3 CHST10 KDM7A S100A4 COLGALT1 MPDU1 OSGEPL1
KLHL25 CD82 ZNF227 IP6K1 ODAD2 EIF2S3 COMMD10 NUBP2 PSMC3 PLD3 SMG1 PPP4R3A CCZ1B CAPN1 TMEM38B SMPDL3B GNAZ SGPP1 SCYL2 LPXN GTF3C5 XPNPEP3 SLC25A40 CDK3 YIPF5
EAF2 CTDP1 ENTPD7 SH2D4A P2RX4 BRIP1 GMEB1 SLC2A8 SERPINA5 PAIP2B FGD1 TSPAN1 EXOC5 DBNDD1 TOMM22 STK16 IRAK4 IREB2 TCTN2 KRT15 ZNF574 MINDY1 ASAP1
